Gene list: Saquinavir_A-427
Species: Homo sapiens
Database: Harmonizome dataset Tahoe Therapeutics Tahoe 100M Perturbation Atlas
Description: Saquinavir perturbation in A-427 cell line (Tahoe Therapeutics)
Set type: drug perturbation
Association: gene-drug perturbation associations by differential expression of gene following drug perturbation
Measurement: gene expression by RNA-seq

Increased expression (100):
- VIM (vimentin)
- PCDH7 (protocadherin 7)
- CCN2 (cellular communication network factor 2)
- PDE4D (phosphodiesterase 4D)
- RRM2 (ribonucleotide reductase regulatory subunit M2)
- NLGN1 (neuroligin 1)
- YAP1 (Yes1 associated transcriptional regulator)
- RPS12 (ribosomal protein S12)
- SEMA3A (semaphorin 3A)
- TOP2A (DNA topoisomerase II alpha)
- SMC4 (structural maintenance of chromosomes 4)
- SFPQ (splicing factor proline and glutamine rich)
- CLDN1 (claudin 1)
- BIRC3 (baculoviral IAP repeat containing 3)
- ARL6IP1 (ARL6 interacting reticulophagy regulator 1)
- SERPINB2 (serpin family B member 2)
- NAP1L1 (nucleosome assembly protein 1 like 1)
- CELF2 (CUGBP Elav-like family member 2)
- TFPI (tissue factor pathway inhibitor)
- SLC2A3 (solute carrier family 2 member 3)
- STARD4 (StAR related lipid transfer domain containing 4)
- MBNL1 (muscleblind like splicing regulator 1)
- TUBA1B (tubulin alpha 1b)
- HNRNPH1 (heterogeneous nuclear ribonucleoprotein H1)
- ERBIN (erbb2 interacting protein)
- PDGFC (platelet derived growth factor C)
- RSRC1 (arginine and serine rich coiled-coil 1)
- YBX3 (Y-box binding protein 3)
- ARID1B (AT-rich interaction domain 1B)
- CRIM1 (cysteine rich transmembrane BMP regulator 1)
- MARCHF4 (membrane associated ring-CH-type finger 4)
- EDARADD (EDAR associated via death domain)
- ZBTB20 (zinc finger and BTB domain containing 20)
- RAPGEF6 (Rap guanine nucleotide exchange factor 6)
- CCDC88A (coiled-coil and HOOK domain protein 88A)
- SMYD3 (SET and MYND domain containing 3)
- CCSER1 (coiled-coil serine rich protein 1)
- DCBLD2 (discoidin, CUB and LCCL domain containing 2)
- RPL9 (ribosomal protein L9)
- TMBIM6 (transmembrane BAX inhibitor motif containing 6)
- MDM2 (MDM2 proto-oncogene)
- NHSL1 (NHS like 1)
- RIMS2 (regulating synaptic membrane exocytosis 2)
- DUSP6 (dual specificity phosphatase 6)
- ADAM10 (ADAM metallopeptidase domain 10)
- HIVEP2 (HIVEP zinc finger 2)
- LDHA (lactate dehydrogenase A)
- KPNA4 (karyopherin subunit alpha 4)
- IL6ST (interleukin 6 cytokine family signal transducer)
- TPT1 (tumor protein, translationally-controlled 1)
- DST (dystonin)
- MACF1 (microtubule actin crosslinking factor 1)
- BNIP3L (BCL2 interacting protein 3 like)
- FHIT (fragile histidine triad diadenosine triphosphatase)
- ETV6 (ETS variant transcription factor 6)
- RPS3 (ribosomal protein S3)
- CEP192 (centrosomal protein 192)
- WSB1 (WD repeat and SOCS box containing 1)
- TUBA1C (tubulin alpha 1c)
- UAP1 (UDP-N-acetylglucosamine pyrophosphorylase 1)
- ASPM (assembly factor for spindle microtubules)
- TPM3 (tropomyosin 3)
- ANKS1B (ankyrin repeat and sterile alpha motif domain containing 1B)
- NEK7 (NIMA related kinase 7)
- STAT3 (signal transducer and activator of transcription 3)
- CSMD3 (CUB and Sushi multiple domains 3)
- C6orf62 (chromosome 6 open reading frame 62)
- RAPGEF2 (Rap guanine nucleotide exchange factor 2)
- MYL6 (myosin light chain 6)
- TMCC1 (transmembrane and coiled-coil domain family 1)
- XRN1 (5'-3' exoribonuclease 1)
- LPP (LIM domain containing preferred translocation partner in lipoma)
- CDC42BPA (CDC42 binding protein kinase alpha)
- BIRC2 (baculoviral IAP repeat containing 2)
- TRA2B (transformer 2 beta homolog)
- ATP11A (ATPase phospholipid transporting 11A)
- SMURF1 (SMAD specific E3 ubiquitin protein ligase 1)
- ATL2 (atlastin GTPase 2)
- TTC3 (tetratricopeptide repeat domain 3)
- NDC80 (NDC80 kinetochore complex component)
- RASAL2 (RAS protein activator like 2)
- YLPM1 (YLP motif containing 1)
- ROCK1 (Rho associated coiled-coil containing protein kinase 1)
- TEAD4 (TEA domain transcription factor 4)
- ITGA2 (integrin subunit alpha 2)
- BLZF1 (basic leucine zipper nuclear factor 1)
- RABGAP1L (RAB GTPase activating protein 1 like)
- COX6C (cytochrome c oxidase subunit 6C)
- TMEM50A (transmembrane protein 50A)
- EZH2 (enhancer of zeste 2 polycomb repressive complex 2 subunit)
- PRIM2 (DNA primase subunit 2)
- EXOC4 (exocyst complex component 4)
- BCAS3 (BCAS3 microtubule associated cell migration factor)
- EML4 (EMAP like 4)
- NAALADL2 (N-acetylated alpha-linked acidic dipeptidase like 2)
- RPL37A (ribosomal protein L37a)
- DKK1 (dickkopf Wnt signaling pathway inhibitor 1)
- PTPN12 (protein tyrosine phosphatase non-receptor type 12)
- DDX5 (DEAD-box helicase 5)
- PPP2CA (protein phosphatase 2 catalytic subunit alpha)

Decreased expression (100):
- GAPDH (glyceraldehyde-3-phosphate dehydrogenase)
- SCD (stearoyl-CoA desaturase)
- ACTG1 (actin gamma 1)
- HSPD1 (heat shock protein family D (Hsp60) member 1)
- RPS6 (ribosomal protein S6)
- ALDH1A1 (aldehyde dehydrogenase 1 family member A1)
- PTMA (prothymosin alpha)
- HSP90AB1 (heat shock protein 90 alpha family class B member 1)
- MMP12 (matrix metallopeptidase 12)
- HSPB1 (heat shock protein family B (small) member 1)
- AREG (amphiregulin)
- AHNAK (AHNAK nucleoprotein)
- TXNRD1 (thioredoxin reductase 1)
- ATP5F1B (ATP synthase F1 subunit beta)
- CANX (calnexin)
- EIF4G1 (eukaryotic translation initiation factor 4 gamma 1)
- RPL35A (ribosomal protein L35a)
- LRPPRC (leucine rich pentatricopeptide repeat containing)
- RPL34 (ribosomal protein L34)
- RPL36 (ribosomal protein L36)
- HNRNPU (heterogeneous nuclear ribonucleoprotein U)
- RPL8 (ribosomal protein L8)
- SF3B2 (splicing factor 3b subunit 2)
- ANKRD12 (ankyrin repeat domain 12)
- PTGES3 (prostaglandin E synthase 3)
- RPLP2 (ribosomal protein lateral stalk subunit P2)
- LOC112694756 (uncharaterized LOC112694756)
- RPS21 (ribosomal protein S21)
- GARS1 (glycyl-tRNA synthetase 1)
- RSL1D1 (ribosomal L1 domain containing 1)
- RPS15 (ribosomal protein S15)
- LDHB (lactate dehydrogenase B)
- RAB7A (RAB7A, member RAS oncogene family)
- RPL12 (ribosomal protein L12)
- CALM2 (calmodulin 2)
- EEF2 (eukaryotic translation elongation factor 2)
- FXR1 (FMR1 autosomal homolog 1)
- TPI1 (triosephosphate isomerase 1)
- CCND1 (cyclin D1)
- KIF5B (kinesin family member 5B)
- TMSB10 (thymosin beta 10)
- IFIH1 (interferon induced with helicase C domain 1)
- HSP90AA1 (heat shock protein 90 alpha family class A member 1)
- EIF4B (eukaryotic translation initiation factor 4B)
- AKAP12 (A-kinase anchoring protein 12)
- SLC38A1 (solute carrier family 38 member 1)
- CNRIP1 (cannabinoid receptor interacting protein 1)
- CCT5 (chaperonin containing TCP1 subunit 5)
- TAF15 (TATA-box binding protein associated factor 15)
- RPS26 (ribosomal protein S26)
- RPS19 (ribosomal protein S19)
- RPL3 (ribosomal protein L3)
- NOLC1 (nucleolar and coiled-body phosphoprotein 1)
- P4HB (prolyl 4-hydroxylase subunit beta)
- RPS23 (ribosomal protein S23)
- MAP1LC3B (microtubule associated protein 1 light chain 3 beta)
- SRRM2 (serine/arginine repetitive matrix 2)
- EIF3A (eukaryotic translation initiation factor 3 subunit A)
- HSP90B1 (heat shock protein 90 beta family member 1)
- TUBB (tubulin beta class I)
- KRR1 (KRR1 small subunit processome component)
- SCAF11 (SR-related CTD associated factor 11)
- MKI67 (marker of proliferation Ki-67)
- HDLBP (high density lipoprotein binding protein)
- YBX1 (Y-box binding protein 1)
- PAFAH1B1 (platelet activating factor acetylhydrolase 1b regulatory subunit 1)
- ERO1A (endoplasmic reticulum oxidoreductase 1 alpha)
- FTH1 (ferritin heavy chain 1)
- HMGA1 (high mobility group AT-hook 1)
- S100A6 (S100 calcium binding protein A6)
- ROBO2 (roundabout guidance receptor 2)
- EEF1A1 (eukaryotic translation elongation factor 1 alpha 1)
- EIF2AK1 (eukaryotic translation initiation factor 2 alpha kinase 1)
- RPS16 (ribosomal protein S16)
- S100A10 (S100 calcium binding protein A10)
- LARP1 (La ribonucleoprotein 1, translational regulator)
- NACA (nascent polypeptide associated complex subunit alpha)
- FUS (FUS DNA/RNA binding protein)
- RPL32 (ribosomal protein L32)
- H1-0 (H1.0 linker histone)
- PCNP (PEST proteolytic signal containing nuclear protein)
- DIP2B (DIP2 acetate--CoA ligase B (putative))
- HMGB1 (high mobility group box 1)
- ACACA (acetyl-CoA carboxylase alpha)
- GNB1 (G protein subunit beta 1)
- FDPS (farnesyl diphosphate synthase)
- ACLY (ATP citrate lyase)
- YWHAZ (tyrosine 3-monooxygenase/tryptophan 5-monooxygenase activation protein zeta)
- HSPA5 (heat shock protein family A (Hsp70) member 5)
- TMEM131 (transmembrane protein 131)
- TMEM123 (transmembrane protein 123)
- IGF2BP1 (insulin like growth factor 2 mRNA binding protein 1)
- YWHAE (tyrosine 3-monooxygenase/tryptophan 5-monooxygenase activation protein epsilon)
- DSPP (dentin sialophosphoprotein)
- RPS8 (ribosomal protein S8)
- DEK (DEK proto-oncogene)
- CHCHD2 (coiled-coil-helix-coiled-coil-helix domain containing 2)
- NPM1 (nucleophosmin 1)
- EPRS1 (glutamyl-prolyl-tRNA synthetase 1)
- EEF1G (eukaryotic translation elongation factor 1 gamma)
